Organism: Mus musculus
Source: Enrichr library Gene Perturbations from GEO
Set type: genes differentially expressed after knockdown, knockout, mutation or overexpression of the named gene
Resource: http://www.ncbi.nlm.nih.gov/geo/

Up-regulated or higher (243):
Fcer1a Emilin2 Slc28a3 Ehd3 Il13ra2 Hp Osr1 Igkv9-120 Clip3 Ccr7 Dnajb3 Sik1 Igkv4-57-1 Nfil3 Cmip Timp2 Mmp3 Ccl8 Aqp5 Tcf7l1 Vsig1 Mtss2 Laptm5 Egr1 Egr2
Igkv4-91 Plec A830091E24 Dnase1l3 C3 Krtap13-20 Ahdc1 Csf2rb2 S100a9 Syt10 Igkv6-14 Ccl19 Csf1r Lrg1 Grn Bcat1 C530043K16Rik Retnlg Trim55 Anpep Kcnj16 Cdh13 Ccr3 Chrdl2 Igh-VJ558
Socs3 Mrgprf 2310079G19Rik Ch25h Cma1 Igkv4-72 6030422H21Rik Rassf5 Mcpt2 Il2rg 1700024J04Rik 9630023C09Rik S100a8 Igfbp5 Atp10b Ces1c Has1 Ccnt1 Nhsl3 Napsa Prdx6b Gprc5a Igkv1-117 Cd74 2010107C10Rik
Slc7a5 Tgfb1 Tnrc18 Glis1 5430416B10Rik 4930421J07Rik Foxp4 Arc Mcpt1 Spint2 Clu Rasl11a Gzmb Slc15a3 Creb3l2 Fxyd4 Cpxm1 Hspb6 9530083O12Rik Rnase2a Sod3 Slc7a11 9530006C21Rik Igkv8-19 Cemip
Gfod1 Fcmr Retnla Plppr2 Dnm1 Csdc2 Furin Pi16 Sh3kbp1 AY036118 Adamtsl4 Hoxd13 Svopl Chst12 F10 Sostdc1 AU018091 Trp53i11 Chil4 Hoxd10 Flt4 8030431J09Rik Lrrc25 Cxcl5 Krt36
Atp12a Brd4 Col4a1 Eln Areg Cd5l Ccl24 Mcpt4 Nxpe5 Lars2 Ssh1 B130040O20Rik Pltp Tnnt2 Fosl1 Pigt Serpina3m Aldh1a3 Npy Cd209d C130079B09Rik Hba-a1 Casp14 C4b Il11
Kdm6b Bach1 Itga5 Cpm Sult1e1 Clca2 Rn28s1 Cyp26b1 Cd300ld H2-DMa C6 Mgp Hoxd11 Nfe2 H2-DMb2 Adamts4 Khdc1a Sipa1l3 Kcna1 6330407A03Rik Unc45b Ackr1 Scn1b Igkv4-59 Il6
Inhba Gpnmb 9030607L20Rik Phlda2 Fn1 Igfbp4 Gfpt2 Chil3 Col1a1 9230110I02Rik Lbp Atp1b2 Gapt 2900006A17Rik Cpa3 Clec10a Foxn1 5033418A18Rik Chac1 Pitx1 Atn1 Pag1 Ccnd2 4930544G11Rik C130021H21Rik
Serpina3n Padi4 2610027H17Rik Actl7b Slpi 4930539N22Rik Bcl3 Macf1 Slc60a1 Fosb Adamts15 Hba-a2 Phlda1 Folr2 Lag3 Rftn1 Pyy Lama1 Bcl9l Sfrp2 Pmepa1 Aicda Rnf183 Adgrf1 Aebp1
Or5p63 Sult5a1 Tgm3 Rgma Pramel25 Fbn2 Cst7 Upk3b Spry4 Man1c1 LOC672450 Pla2g4f Tgm1 Nfix Cma2 Pdcd1lg2 Igkv4-55 Syt8

Down-regulated or lower (357):
Or4c11, Speer4d, Or52r1c, Akr1c6, Vmn1r185, Mis18bp1, Cst13, Or11i1, Slfn4, Mlxipl, Tdo2, Prlr, Reg3g, Or10z1, Or2q1, Reg1, Aurkc, Sct, 5031434C07Rik, Pax7, Abca16, St8sia2, Htr2c, Prkg2, Gm5134,
Nr1d2, Htr1d, Kif18a, Ces1e, B4galnt4, Arg2, Or7g30, Vmn1r51, 1700102J08Rik, D730001G18RIK, Tpd52l1, Fads6, Or8s10, Or4a47, Azgp1, Gpr156, 2610307P16Rik, Prss58, Or9g10, Erich5, Scd3, Or8g27, Or51h1, 3021401N23Rik, Gm3696,
Hes7, Ccna1, Nanos3, Btnl1, Sds, Ttk, Tmigd1, Slc12a2, Cdo1, Ms4a19, Vsig2, Ccdc18, Or5p79, Or52a33, 4930458B22Rik, Hs3st4, Ubqln3, Myl7, Defb37, Padi6, Or4k36, Plet1, Or4z4, Otc, Vmn2r-ps57,
Kif20b, Kcne2, Nr2e3, Slc3a1, Cntd1, Klra12, Sult1a1, Gata4, Nusap1, H2-T13, Or4a68, Catsper4, Dnai3, Pdzd7, Slc13a1, Bhmt, Neil3, Pimreg, Cdx2, Ttc21a, Aspg, Lce1a1, Tbx15, Or2v2, Or52ab4,
Or2aj5, H2-T3, Lrat, Or2ag1, Depdc1a, Ugt2b37, Agtr2, Ccne2, Gm15850, Vmn2r90, Irs3, Pbld1, Or13j1, Actl7a, LOC102639102, Or8g2, Or2c1, B930025P03Rik, Greb1, Nox1, Nxpe2, Or51d1, Or5p72, Grip1, Cfap61,
Or4f14, Or13p5, Vmn1r52, Or5p76, Ddx43, Gys2, Sptssb, Rln1, Vmn1r-ps103, A4gnt, Rnf32, Gas5, 4833422M21Rik, Acox2, A530013C23Rik, Or4c116, Aspm, Fabp2, Or52e7, Fzd9, Scgb2b2, Or8b12i, Epha6, AI503316, Or10j3,
Wfdc5, Mad2l1, Hc, Or7a39, Tas1r2, Arhgef39, Or3a1, Gata3os, Gpr22, Or5d36, Slc47a1, Slc22a6, Lilra5, 2310081J21Rik, Plscr1l1, Tff2, Ugt2b36, Ugt2b35, Nts, Dscc1, Mia, Lce1g, LOC102638165, Gm4793, Snhg5,
D6Ertd527e, Zfp711, Crygf, 3110045C21Rik, Npc1l1, BC055111, Or56b2, Fabp1, Dpp10, Hes3, 4930518J21Rik, Shcbp1, Hkdc1, Greb1l, 9130227L01Rik, Slc27a2, Nkpd1, Cpn1, Six2, Or5c1, Cdkn3, Shh, Ankle1, Chrna4, Pla2g4c,
Clvs2, Or8b46, Lrriq3, Or1p1, Frmd3, C030014O09Rik, Hmmr, Or5b95, Cyp3a41a, Psca, Eda2r, Slc5a4a, Or52h1, Sp5, Fut9, Mmp7, Efcab11, Or8u9, Cenpw, Sstr1, Krtap15-1, A230107N01Rik, Afm, Stra6l, Sntg1,
4930555G01Rik, Vmn1r42, Or6c69b, Or51a10, Ckap2, Chek1, Smim45, Slc51a, Reg3b, Apol10b, Aadac, A330033J07Rik, Krt75, Tmed6, Adam18, 6030452D12Rik, Vmn1r43, Aoc1l3, Or5p59, Cenpp, 2200002J24Rik, Sult1d1, Hsd17b13, Gm9909, Kcnh3,
Nkx2-5, 1700019A02Rik, Ugt2b38, Fimp1, Ghrhr, Or4k15c, Dmrta1, Snhg14, Tekt1, Slco1b2, Kif11, Cyp2c66, Or5e1, Ca8, Adgrg5, Atf6, Hmgcs2, A730082K24Rik, Sp7, Urad, 4930401B11Rik, Or13l2, Fpr-rs3, Dbp, Ambp,
Prap1, Slc25a42, Or2m13, Or2a14, Cyp2c65, Ceacam12, Tesmin, Ces1f, Or7g35, Tex9, Clec2e, Etd, Esco2, Dpyd, Polq, Rnf151, Or2av9, Kif12, Dlx5, Nags, Or2bd2, Or4c117, Lncbate1, Ankk1, Kiss1,
Knl1, Pbk, 1700013G24Rik, Il12rb2, Magea13, Hsd3b2, Fbp1, Ms4a5, Or6d14, Uba1y, Smok2a, Apol10a, Gm3500, Or8h7, Tcap, Or2n1, Cip2a, Ovgp1, Ccdc198, Ces5a, Hells, Rad51ap1, Ugt2b5, Cldn2, Avp,
1500015L24Rik, Lgr5, Or2ag12, Acd, Tas1r3, F2, Hsd3b6, Slc22a19, Serpinb11, Akr1c21, 1810059H22Rik, Smok4a, Nrg4, Mx1, Psrc1, Ctrc, Pof1b, Abca12, Grip2, Colec10, 1810065E05Rik, Kcnmb4os1, Cyp4a12a, Or8g54, Ces3b,
4833415N18Rik, Rps6ka6, Or5d47, Gt(ROSA)26Sor, Or4g17, Gm5458, Ccdc85a

Gene set: Atf6 KO mouse GSE35651 sample 2662
Study: GSE35651
